Organism: Homo sapiens
Source: Harmonizome dataset LINCS L1000 CMAP CRISPR Knockout Consensus Signatures
Set type: gene perturbation
Association: gene-gene associations by differential expression of gene A following perturbation of gene B
Measurement: gene expression by L1000 assay

Increased expression (250):
PAN2, NFATC3, DNAJA3, CSGALNACT1, ANXA6, PTCH1, SIDT2, GANAB, BST2, SFRP1, RAD23B, ATP1A1, FBP1, CD40, USP7, ENO2, COL7A1, PBX1, SORD, RNF167, OS9, KIF20A, KYNU, PILRB, PRKCA,
IGFBP4, CDK5RAP3, NTRK2, FUS, NUCKS1, MTHFD1, SMARCC2, PGD, TAF15, SORL1, SPG11, RRS1, LRIG1, PLK1, ACADVL, XPO7, G6PD, FLNA, TM9SF3, SLC5A6, SRRM2, RRBP1, CROCCP2, SF3B3, TFF1,
GALNT7, NELL2, NETO2, PFKM, MBOAT7, GLG1, RHOBTB3, METRN, TGM2, BTN3A2, AHNAK, CEACAM6, PIEZO1, KANK2, AQP3, CDC25B, IRS2, TCIM, GPD1L, LDLRAP1, CSAD, UNC13B, CDH1, LY75, LIG1,
MLPH, LGALS13, SSBP2, MTUS1, LAMA5, JCHAIN, GALNT12, NOTCH2, PFKL, PDIA3, SYNGR3, MLEC, NR2F2, PACSIN2, HDAC6, ZDHHC11, AGR2, CCNF, TAPBP, LY6E, CST3, ABCA3, EXOC7, NES, MYBL1,
FASN, SERPINB4, PCYOX1L, LPCAT1, DAG1, SETD5, FIS1, NAV2, CS, ATP6V0E2, TPCN1, HNRNPA1, DMXL2, MAN1C1, PCGF2, NLRP2, UPF3A, MAVS, FOXM1, MSL1, UPF3B, NPIPA1, JADE2, C1orf115, SOBP,
PKD1P1, EIF2AK2, NLGN4X, OLFM4, C2CD5, CBX5, UBE2S, MMP7, TBCD, RERE, TGFB1, AGRN, H1-10, SLC38A10, CENPF, CCDC47, SLC35E2B, SUCLG2, ABCA2, CD96, CPS1, PLCB3, AARS1, SYNE2, INPP4A,
GOLGA8A, RXRA, PIP4K2B, SLCO1B3, TIMELESS, AKR7A2, HLA-DMB, RUNX3, PLXNB2, TBL1X, XPC, NBPF10, CDC42BPB, HNRNPH3, ABAT, GOLGA8H, ESRP2, CTDNEP1, EIF4G3, ADARB1, GUSB, SOCS1, BCAS3, PRPF19, ATP6AP1,
ACOT7, HMG20B, SEC14L1, CCL5, AFF1, CAD, NUCB1, TTC3, CAPNS1, ZC3H11A, CLIP2, ATP8A1, SLC24A3, CLSTN1, TARP, PPP3CA, COPZ1, SRGAP3, REPIN1, FGR, ZNF768, PRMT1, PRKCSH, CASP10, ACP5,
LGALS1, NUP188, NDRG3, CYTH1, COPS7A, APOBEC3B, PNPLA6, L1CAM, SPG7, GZMA, MPPED2, LUC7L3, LANCL1, KIF18B, ERAP2, DDR2, APMAP, RNPEP, XIC, CCNL2, TFAP2C, QTRT1, SLC4A4, TRIM37, EPHB2,
MORC2, SLC7A8, IRS1, MEPCE, SLTM, LRBA, MARCHF8, NSF, BAZ1B, MAP3K4, ADAR, TARBP1, TPP1, P4HB, ACACA, VCP, NEFH, NCOR2, DDX17, GABBR1, VCL, MACF1, DNM1, FKBP10, IL2RG

Decreased expression (250):
STAT3, CRYAB, SCGB2A1, PERP, MFAP5, FST, THBS1, SCGB1D2, CD200, TIMP3, THBS2, AKR1C3, EMX2, DOK5, ZNF91, TMEM47, TPM4, CEMIP, PDCD10, CKS2, POLR2D, AKR1C2, KRT14, SNX7, GJA1,
FOLR1, FHL1, ACSL4, TPD52L1, ARMCX1, GATA6, RBM3, HTRA1, MRPL13, GOLT1B, KRT19, ASS1, ELOC, COMP, NAT1, POSTN, PPP1R16B, SERPINF1, F2RL1, CLDN10, CCL20, PKP2, ISG20, KLK5, RGS4,
YIPF5, KRT23, NNMT, KHDRBS3, AKR1C1, DEPTOR, ATF3, SELENOT, COL11A1, FABP5, SAR1B, CHAC1, INHBA, RAB32, SERPINB2, AKIRIN1, KLK10, ACTA2, CD59, PHYH, ABCB1, SNAI2, LY96, MAP1LC3B, SELENOP,
TANK, CAPZA2, TXNDC9, CD52, RARRES2, DSP, HEBP2, ADIRF, ARHGAP32, ZNF430, SH3GLB1, TAGLN, BTG3, ADAMTS1, GLRX3, ZNF43, CCNA1, SLC38A1, GNAI1, NREP, GNG11, UBE2B, TGIF1, CLNS1A, CYP17A1,
CCND2, CHORDC1, LSM1, CRIPT, KCNE4, RSL24D1, SERPING1, SNRPG, BTF3P11, GTF2B, DNMT3A, CGRRF1, LOXL1, CASP2, DAB2, ATP5MG, ADH1B, DCN, SOSTDC1, AAMDC, COQ10B, CXADR, GPNMB, NME5, MRS2,
HPGDS, PFDN4, KRT5, SELENOF, PMAIP1, RAP1B, ADM, CCN2, TUBB2A, PTHLH, PPP1R3C, LYRM4, MAN1A1, SSPN, TMEM126B, MME, SSR3, ZNF426, PAK1, EAPP, MAMLD1, DNAJB9, NINJ2, PLIN3, TMEM14B,
FN1, MOB4, CTSZ, ENPP2, HIGD1A, MED21, EVI5, SST, B3GNT2, MRPL48, PCOLCE2, SCRG1, SKAP2, CXCL8, AZIN1, CTSD, EIF2S3, HMOX1, CDKN1A, OGFRL1, AHR, CEBPG, KLF6, SPON1, VAMP5,
ANGPT1, MRPL18, RIOK3, S100A7, ZNF665, SULF1, MED28, HSPB7, ZNF93, ABHD17B, RAMP1, RPL23AP7, UFD1, KLHL24, IFNGR1, MAFF, MYL2, ZNF706, HSPA1A, ANXA1, BBOX1, PCK1, GPR137B, SDHD, CTBS,
MYCBP, CHIC2, EVI2A, ZNF195, C21orf91, SLIT1, BEX4, ZNF415, CAVIN3, CCDC90B, TMEM70, DUSP1, MPC2, RP2, PELI1, MED7, DDA1, TMEM267, MYO1B, SH3BGR, TIMM8B, CLIC5, RPS4Y1, COMMD8, NFU1,
PECR, SUGCT, AGT, NRBF2, DNAJB4, TIGAR, MINDY3, VCAN, ANPEP, SLC7A11, ZNHIT3, COX7A1, POLR2K, ZNF136, GPX1, MT1H, TOX, UGT2A3, RUBCNL, GMFG, GSTO1, LGALS3, GADD45A, GMFB, ATP8B1

Gene list: RASGRP4
RAS guanyl releasing protein 4. The protein encoded by this gene is a member of the Ras guanyl nucleotide-releasing protein (RasGRP) family of Ras guanine nucleotide exchange factors. It contains a Ras exchange motif, a diacylglycerol-binding domain, and two calcium-binding EF hands. This protein was shown to activate H-Ras in a cation-dependent manner in vitro. Expression of this protein in myeloid cell lines was found to be correlated with elevated level of activated RAS protein, and the RAS activation can be greatly enhanced by phorbol ester treatment, which suggested a role of this protein in diacylglycerol regulated cell signaling pathways. Studies of a mast cell leukemia cell line expressing substantial amounts of abnormal transcripts of this gene indicated that this gene may play an important role in the final stages of mast cell development. Multiple transcript variants encoding different isoforms have been found for this gene. [provided by RefSeq, Apr 2009] (NCBI Entrez Gene Database, 115727)
Link: https://ncbi.nlm.nih.gov/gene/115727
